Organism: Homo sapiens
Source: Harmonizome dataset LINCS L1000 CMAP CRISPR Knockout Consensus Signatures
Set type: gene perturbation
Association: gene-gene associations by differential expression of gene A following perturbation of gene B
Measurement: gene expression by L1000 assay

Increased expression (250):
CHI3L1, S100A8, GGH, S100A9, AK4, BCL2A1, DNAJA3, FABP7, BEX3, KRT23, PITX3, CXCL14, KRT5, PRKD3, FABP4, CD200, IKBKE, SELL, GJA1, RCN2, RGCC, HOPX, BEX1, GSAP, TSPAN5,
MMP9, PLPBP, LCP1, SCD5, ARG1, TACSTD2, ACAT2, RIDA, ID4, EDEM3, PTPRZ1, CTSS, SCGB2A1, EXOC5, CA2, TMEM158, DCK, ADORA2B, KRCC1, NDFIP1, NRN1, ASCL1, CHI3L2, GBP1, NUCKS1,
MREG, HBB, DHFR, PTPRO, ADM, LMNB1, COMMD8, VSNL1, CD58, ERLIN2, GINS1, CD59, B3GNT2, BCL11A, GLTP, HEY1, F2R, ADAT1, SLC26A2, CYB5R4, LY96, MMP8, SPRR1B, PEA15, MAD2L1,
NUDT21, ESR1, CEL, ACOT13, SCRG1, RPA3, NTRK2, TYRP1, CD69, PAH, RPRD1A, GPM6A, TMEM50B, IFI16, PCLAF, NPR3, PADI2, EVI2A, CD52, LYPLA1, CLDN8, CD83, SLC35A5, GRAMD2B, LEF1,
SPARC, PLEKHF2, SCAMP1, SKP1, CDC42, CEP15, TIMP3, OPHN1, FZD6, ALCAM, PDE4B, GNAS, MRPL13, CYP27A1, ERAP1, NDRG2, CD164, CHIT1, FCGBP, ADAM19, ALOX5AP, TPM4, TMX1, DCUN1D4, SLC15A2,
ANKRD46, PIGK, ACYP2, TREM1, ASF1A, F3, CANX, TIPRL, RGS4, GNA13, GCA, CGRRF1, LAPTM5, YIPF5, ADAM28, MAT2B, PDIA3, GTPBP8, POLE2, THBS2, ARPC5, SDC2, ACSL5, HSD17B6, RPL36,
ZNF274, WEE1, SLC2A3, BBOX1, COL11A1, SLC5A6, KCTD20, ZNF264, CLCA4, NCK1, ITGB3BP, HPGD, GUSBP3, CXCL10, CLDND1, RLIG1, PLS3, ITGB2, CCNE2, RFC5, CEACAM8, F12, CLEC2B, ITGAE, HTRA1,
RTP4, CD300A, CCNC, ETV1, HCRTR1, MFHAS1, RCAN1, CD53, NDUFB5, SELENOP, NIP7, CCL14, MARCKS, MAGT1, TOX, PMP2, RUBCNL, DOK5, CPQ, ADD3, PECR, FAR2, MARCHF3, MSR1, AZGP1,
HLA-DRA, DUT, CYP1A2, ME2, FGFR3, CNIH1, TMEM230, GYPC, AKT3, RNASE6, MOCS2, ZNF277, LOX, PRR5L, KRT15, COMMD10, NUP37, TSPAN7, RGS10, LY75, DPYSL3, DIPK1A, RAD23B, LRRC40, NREP,
STK17A, ATG5, SKAP2, CDC42EP3, THBS1, THAP1, MRPL39, USP14, PDP1, TLR4, LSM1, CTSD, RSAD2, GBE1, FOXG1, TP63, EIF2S1, SLC16A1, RBBP8, RGS1, SLC17A5, SPINK2, NOX1, PRKCQ, ATP6V1B2

Decreased expression (249):
HSPA1A, PLAAT3, AKR1C2, SSBP2, AKR1C1, OSR2, ASS1, GPRC5A, NUDT9, MGLL, S100P, TSPAN8, NPTX2, REG1A, TGM2, AGR2, CHAC1, CYP1B1, TGFBI, AMDHD2, PLXNB2, FKBP11, GCNT3, SIDT2, AKR1C3,
ASNS, TACC2, ODC1, LPCAT1, CRISPLD2, MMP1, AFF1, RBM47, NEFH, GNA11, ADAMTS1, NBEA, AKR1B10, TMC5, ANKRD10, UBR4, TAX1BP3, ALDH1A3, APOD, ALDH2, HSPA6, MALL, MVP, PRSS3, INPP4B,
GULP1, KLC1, EGR1, GALC, TYMP, QPRT, PMEPA1, FAM13A, IGFBP6, SERPINB6, KANK2, DES, PFKM, CDA, JAK1, ABCC3, COPG1, FAM50A, HDLBP, GTF3C1, NAXD, CXCL5, SLC24A3, HERPUD1, IRS2,
AHNAK2, ADGRE5, ZNF532, TFPI2, TFF1, SEMA3B, CXCL1, TBCD, NVL, RRAD, NELL2, MAGEA3, DPP4, MICAL1, GOLGB1, COL15A1, SLC16A5, MLPH, HSPH1, MBOAT7, PICALM, DCLK1, YBX3, DVL1, INPP5A,
SCUBE2, COL6A2, CPT1A, RHOD, SKIC2, GAB2, STC1, MNT, ACP3, BIK, GRB14, CARD10, ADIRF, AKR1B1, TPPP3, COL16A1, PAEP, FBLN1, AOC3, LAMP1, ADCY1, MRPS2, SEC16A, LTBP4, WARS1,
ALDH1A1, MISP, HIP1R, COCH, MYRF, GPRC5C, CD55, BLTP2, UPF3A, SMAD7, ACADVL, CDIPT, UPP1, TUBGCP2, TPM2, REEP1, ZZEF1, MAGEB2, WDR13, IL1R1, TIPARP, TSPAN15, SASH1, LIMCH1, CSGALNACT1,
MMP3, RBPMS, S100A4, KCNK3, CTBP2, MRPL12, MXD4, TM4SF4, CXCL2, FIS1, ISYNA1, P4HTM, FXR1, PDE10A, ADCY9, PLEC, BMP2, SEC31A, LAMB2, HNRNPDL, WNT5B, CNOT4, NBL1, MAGEA12, NADSYN1,
DST, PSCA, GOLM1, PLXND1, ATP13A1, THSD7A, C14orf132, SYBU, TM4SF20, SLC3A1, MARCHF8, OLFM4, ARHGAP17, RALB, NR4A1, AMH, PPARG, KLK11, FGF13, ECPAS, LTBP2, PINK1, RGS5, SRRT, LAMB3,
FHL2, POU2AF1, GRK5, SIK3, HSPB8, CYFIP2, RUFY2, H1-2, DNAJB2, GAS6, MICALL2, RUNX3, TST, RABAC1, HERC1, H2BC12, LUC7L3, SLC39A4, ALDH3A1, ABHD4, HGS, COL9A2, ITPK1, DPT, ARHGAP21,
NID2, MYO5C, SLIT2, CHMP4A, EPRS1, IGF2R, CDKN1A, COL7A1, GARS1, RABEP2, FOSB, SH3BP4, YY1AP1, PCSK5, KYNU, KCTD5, PROCR, MYH11, MCOLN1, ERCC5, SLC12A2, MFAP4, DEGS1, KLK2

Gene set: RPS6KA3
ribosomal protein S6 kinase, 90kDa, polypeptide 3. This gene encodes a member of the RSK (ribosomal S6 kinase) family of serine/threonine kinases. This kinase contains 2 non-identical kinase catalytic domains and phosphorylates various substrates, including members of the mitogen-activated kinase (MAPK) signalling pathway. The activity of this protein has been implicated in controlling cell growth and differentiation. Mutations in this gene have been associated with Coffin-Lowry syndrome (CLS). [provided by RefSeq, Jul 2008] (NCBI Entrez Gene Database, 6197)
Link: https://ncbi.nlm.nih.gov/gene/6197
